CPC006 CORL23 6H-wortmannin-10.0
Homo sapiens, Enrichr library LINCS L1000 Chem Pert

Set type: genes differentially expressed after treatment with a drug or compound
Resource: https://clue.io/

Up-regulated or higher (104):
ADCYAP1, AKR1C1, ALG12, AMACR, ANK2, AP2S1, APEH, APOE, AQP1, ARHGAP15, ARHGAP28, ARID1A, ARID5B, ASAP3, ASF1B, ASIC2, ATF4, ATP11B, ATXN10, BABAM2, BTN3A2, C11orf71, C2orf72, C6orf15, CA14,
CAMK2B, CAPN6, CASP10, CASP5, CASP6, CCDC59, CCL25, CDC45, CDHR1, CEBPD, CERS4, CFH, CHD4, CHRNG, CHST10, CLDN7, COLQ, CROCC, CSN3, CTRB2, CXCR4, CYP3A43, CYSLTR2, DCAF6, DCTD,
DDX28, DERA, DHRS7, DKK3, DPM2, DR1, DUS1L, DYNC2LI1, EDEM2, EHD2, ELK1, EMC7, EPHA3, ERLIN1, FDFT1, GNA11, GREM2, GYS1, GZMA, HNF4G, HSD17B11, IGSF9B, INTS3, ITPR1, KCNJ13,
KIF25, KIF2C, LINC00597, MFNG, MSRA, NIPSNAP1, NR1I2, PCGF2, PDE6G, PRCP, PSRC1, PTK2B, PWP1, QTGAL, RAC2, RAP1GAP, RBM6, RHOV, SLC25A4, SMC1A, SORBS3, STXBP1, TP53, TRIM13, UBQLN2,
URI1, UTP25, XBP1, ZBTB3

Down-regulated or lower (88):
ADAMTS8 ADGRE5 AFF1 ANGPT2 AOX1 AP1M2 AP3S2 APC2 ATG9A ATP2B2 ATP5MJ ATXN1 AURKA B3GAT3 BCL6 BFSP1 BTD CACNA1I CALU CANX CAPN9 CCHCR1 CD320 CHD8 CHMP3
CILP CLCA2 CREB3L1 CTNNA1 CYLD DCSTAMP DEFB1 DPY19L2P2 DPYSL4 DSN1 DTX2 EED EPHX2 ERLIN1 GIT2 H2BC8 HEBP1 HLF HLTF HMOX1 HOXB8 HSPH1 HUNK HUWE1 ICAM2
IFNA2 IL12A IL16 ITCH ITGA2 ITGA8 JMJD7 KCNJ16 KCNK5 KCNK7 KIR3DL1 KNOP1 LARP1 LAX1 LHX1 LSM14A MELK MPP3 MYO1F NOX4 NPAS1 NPEPL1 NUP214 PARD3 PKLR
PPP1R14B PSMG1 PUS7L RBFOX1 REEP4 RPA1 RREB1 SMYD3 SYT11 TADA3 TAPBPL TCP10L TCTN3
